Organism: Homo sapiens
Source: Harmonizome dataset LINCS L1000 CMAP CRISPR Knockout Consensus Signatures
Set type: gene perturbation
Association: gene-gene associations by differential expression of gene A following perturbation of gene B
Measurement: gene expression by L1000 assay

Increased expression (250):
HSPA1A, HSPB8, GNAS, ADAMTS1, CRYAB, CTSZ, KRT19, AKR1C2, LAMB1, AK1, DKK1, TICAM1, ALDH1A3, ACKR3, FHL1, RBPMS, MAP7, PLAAT3, PERP, SPOCK1, DYNLL1, POLR2D, IL6, TIMM22, IGFBP6,
STK39, GNG11, PDE4DIP, ECM1, MYO6, PPP1R15A, CXCL8, COL15A1, SERPINB2, PMP22, LIMCH1, MYOF, MFAP5, PLA2G2A, KRT18, MVP, PLK2, MTUS1, ADAMTS5, PITX1, CEL, LUM, KANK1, AKR1C3, THBS2,
GADD45A, ASPH, RHOBTB3, SNHG14, SLC2A6, PTGIS, SIK1, PROM1, CHEK2, JUNB, MN1, DRAM1, MGLL, PPP1R1A, TBC1D9, ATP9A, AGAP1, TNFRSF10B, PLIN1, CCN2, BIK, DST, FN1, AKR1C1, EPB41L3,
CCNA2, ZEB2, AMOTL2, MBL2, SPATA20, SLC38A1, CUX1, PHYH, DNAJB2, GPC3, HMOX1, FNDC3B, GDPD5, S100A10, PAM, MIR22HG, JMJD6, C3, TFPI, POSTN, SERPINB8, DCN, THBS4, MET, ADIPOQ,
BTF3P11, FADS3, SPRR3, TNNC1, ARL6IP5, TM4SF1, GBP2, ATF3, ELK3, KRT7, AMIGO2, LPIN1, LAMA2, G0S2, TPM2, COQ8A, RCAN2, AHSA1, BAMBI, PPP1R3C, PTPRM, KLF2, EEF1A2, GPX3, PLPP2,
SERPINF1, CARD10, EFNA1, TPD52L1, PROCR, CD55, S100A11, MAB21L1, NEAT1, RSRC2, DUSP5, PLOD2, MITF, GPNMB, PSCA, JMJD1C, TIMP3, EGR1, ABCA8, MGP, SAMD4A, CNTN1, DUSP1, SPINK1, FAM50A,
OSR2, TPCN1, PRSS23, NFKBIA, MCM2, ADAM10, PRRG1, DPP4, HTR2B, PHACTR2, GABARAPL1, TSC22D2, OSBPL10, MYC, KLF9, AKAP12, HSPB7, TIPARP, CTSA, ATP13A3, CYB5R2, SYNE3, ANGPT1, BTG2, IFRD2,
TRAK1, ADM, COL4A1, BAG2, TNNC2, HSPB1, ADCY9, SVIL, FILIP1L, FYN, NR3C1, ACTB, C1S, FHL2, KLHL41, PLS3, AKAP8L, DSP, FGF7, SMAD7, ENAH, PEG10, BMP2, AKR1B1, TFPI2,
SYNE1, CDC34, PFKFB3, IER3, ADGRE5, SDC2, ZNF91, SFRP4, PTPRD, SERPINB1, CIDEC, PCBP4, FLRT3, ASS1, RUNX1, BAZ2B, TUFT1, RTN2, RHOBTB1, SQSTM1, ALDH1A1, ST3GAL1, MLLT11, UPF2, IGF2R,
STK26, PIEZO2, MAFF, C3orf52, DUSP2, CDV3, GOLGA8A, MXRA5, MBD2, PXDC1, LARP6, CKM, SNAPC1, ADRB2, TENM3, FBLN1, PPARG, ATP1A2, COL16A1, FXR1, ACTN2, SIX1, AHR, ENPP2, TNFRSF12A

Decreased expression (248):
PUF60, NUSAP1, ARG1, CLC, NTS, CA2, HAL, CPA3, IGFBP2, KRT1, LORICRIN, HBB, WT1, AQP9, KLK8, TYRP1, NTRK2, GPM6B, JCHAIN, DEFA4, DSC1, FCGBP, PTPRZ1, GGH, CYP4B1,
CHI3L1, NELL2, THY1, PRG2, RNASE6, KRT2, MRPS16, SORL1, NSG1, NFATC3, TNFSF13B, BIRC3, TFF3, LEF1, KLK7, MNDA, FABP1, RNASE1, DHCR24, DNASE1L3, FGFR3, RNASE2, LAPTM4B, ACAT2, MS4A3,
RRM2, PI3, FGFR1, CD48, FRZB, LAMP3, ALCAM, USP7, GPM6A, C7, LY75, OLFM4, HMMR, ARID4A, SORD, DHCR7, ENTPD1, CEACAM8, HPGD, CLCA1, GJA1, MAD2L1, SCNN1A, CSF2RB, EGLN3,
FABP7, DSG1, PRPF4, SRD5A1, ALOX5, CPOX, CCND2, KYAT3, MSMO1, IFI44L, CCNF, FBXO5, CLEC7A, MPO, CDH1, RAB38, PRIM1, SRGN, ACOT7, TAL1, S100P, KLRB1, LAPTM5, CEP15, RUNX3,
CYBRD1, BANK1, AKR7A3, ALDH5A1, SPOCK2, DNAJA3, SLC26A3, CST7, ACP3, IGFBP4, LCE2B, HBD, HCRT, CXADR, CDSN, CYP2A6, MS4A1, OIP5, GLB1L2, SELL, TADA2A, HSD11B1, CYP4F3, GRAMD1C, SH3BGRL,
FCER1A, CLEC11A, SCD, EPHA4, CCNE2, PAK1, HEPH, LSM2, SLC16A1, ELOVL6, SCGB1D2, MSLN, ARL4A, MYB, ID4, SPARCL1, AKR7A2, AGA, CYP2B6, ABCC4, CENPU, BCHE, CALML5, MGAM, SLC25A15,
FGFR2, PLGRKT, LST1, BRCA1, SERINC5, ZNF274, PCP4, ANXA6, ZNF226, FCGR3B, KLK5, MMP12, RBBP8, TCF7, CDC7, GIMAP4, POMZP3, DHFR, TMEM254, ANOS1, YKT6, TIMM9, ITGA4, KLK6, STEAP1,
CBR3, IL2RG, SPON1, C8orf33, PID1, CD44, AHSP, CEACAM5, SLC37A4, TM6SF1, HSDL2, ENO2, ELANE, CD300A, SIRT3, LTF, TRMT5, DIRAS3, ALDOB, CYTL1, ORC1, RAPSN, CD40, EDNRB, FPGT,
SNX11, FOXG1, HELLS, PMEL, PRKCB, ALOX15B, CYP4F2, NETO2, IFITM1, NPTX2, CCNB1, NPY1R, PARM1, PRTN3, TFR2, CCR7, NEK2, BBOX1, FOXM1, COPS4, PRC1, ADAT1, NEIL3, CRIP2, SPINK5,
SLC22A4, ABCA12, CELSR2, S100A12, GANAB, LY6H, ACTN1, CSRP3, RAB33A, HMGN2, TRIM14, COL18A1, NUCKS1, CETN2, CASP10, CTNND1, CD209, MYO1C, MICAL2, DPYSL3, SOSTDC1, PSAT1, CLEC4A

Gene set: TANK
TRAF family member-associated NFKB activator. The TRAF (tumor necrosis factor receptor-associated factor) family of proteins associate with and transduce signals from members of the tumor necrosis factor receptor superfamily. The protein encoded by this gene is found in the cytoplasm and can bind to TRAF1, TRAF2, or TRAF3, thereby inhibiting TRAF function by sequestering the TRAFs in a latent state in the cytoplasm. For example, the protein encoded by this gene can block TRAF2 binding to LMP1, the Epstein-Barr virus transforming protein, and inhibit LMP1-mediated NF-kappa-B activation. Three alternatively spliced transcript variants encoding different isoforms have been found for this gene. [provided by RefSeq, Nov 2010] (NCBI Entrez Gene Database, 10010)
Link: https://ncbi.nlm.nih.gov/gene/10010
